Organism: Homo sapiens
Source: Harmonizome dataset NIBR DRUG-seq U2OS MoA Box Gene Expression Profiles
Set type: drug perturbation
Association: gene-drug perturbation associations by differential expression of gene following drug perturbation
Measurement: gene expression by RNA-seq

Increased expression (11):
- SCNN1A (sodium channel epithelial 1 subunit alpha)
- MT2A (metallothionein 2A)
- SERPINE1 (serpin family E member 1)
- MT1E (metallothionein 1E)
- GMPR (guanosine monophosphate reductase)
- CLPTM1L (CLPTM1 like)
- BEX2 (brain expressed X-linked 2)
- SAA2 (serum amyloid A2)
- SLC7A7 (solute carrier family 7 member 7)
- PHACTR3 (phosphatase and actin regulator 3)
- PROSER2 (proline and serine rich 2)

Decreased expression (4):
KRT17, IFFO2, KRTAP2-3, FRMD5

Gene set: AB-17-DF74_1uM
Dose=1uM, Monoacylglycerol Lipase Inhibitor 21, Monoacylglycerol Lipase inhibitor targeting MGLL (Novartis, 78209996)
Link: https://pubchem.ncbi.nlm.nih.gov/compound/78209996
